Organism: Homo sapiens
Source: Enrichr library LINCS L1000 Chem Pert
Set type: genes differentially expressed after treatment with a drug or compound
Resource: https://clue.io/

Up-regulated or higher (91):
ABCC3, ABHD5, ABI2, ABL1, ACBD3, ADH5, AKAP8, AKR1C3, ALDH9A1, ALDOA, AMT, AMZ2, ANKRA2, APOE, ARHGAP28, ATN1, BATF, BAX, BCL10, BUB1, C14orf93, C5, C6orf47, CA12, CACYBP,
CAPN7, CASQ2, CAT, CBFA2T2, CCDC144A, CCDC93, CCKBR, CCL18, CCL8, CDC20, CDK2, CDS2, CEP76, CFAP45, CHMP2B, CHRDL1, CHRND, CIZ1, CLCN7, CLEC1B, CLEC2B, CLPX, CLTA, COL1A1, CPNE1,
CREB3L1, DCAF11, DLGAP1, DLGAP4, DNAJC9, EIF1AX, EP400, EPPK1, EPRS1, ETS2, FAIM, FUT9, GHR, GMNN, GNB5, GORASP2, GPR12, GPRASP3, HBS1L, HSPA13, HUS1, IDH2, JUN, LMF2, MSH6,
NAXD, NOTCH1, OR2W1, PAGR1, PGGT1B, PLCE1, PTK2B, PTPRA, SPP1, SYK, TENT4A, TMEM258, TRIM2, XBP1, ZXDB, ZXDC

Down-regulated or lower (21):
MAPKAPK2, UFM1, ANO10, EDA, ACAA1, AKTIP, CA4, ZNF862, GABRQ, ZSCAN12, IPO7, DRAM1, DBR1, DTX2, CPLANE1, URI1, ST7, HDAC6, STAP2, ARF5, IER3IP1

Gene list: CPC006 VCAP 6H-BRD-K90999434-10.0
